Organism: Homo sapiens
Source: Harmonizome dataset Tahoe Therapeutics Tahoe 100M Perturbation Atlas
Set type: drug perturbation
Association: gene-drug perturbation associations by differential expression of gene following drug perturbation
Measurement: gene expression by RNA-seq

Increased expression (100):
UBC, RPS27A, CRIM1, MCL1, AHNAK, HSP90AB1, VIM, NPM1, ZSWIM6, EEF2, PCBP2, TMSB10, TM4SF1, ENO1, ASPH, POTEF, IMMP2L, FAM107B, DOCK5, PABPC1, FLNB, ABL2, PPP1R15A, ARHGAP26, SLC35F3,
ACTN4, VMP1, SAMD4A, PKM, HIVEP2, PLOD2, GPRC5A, HUWE1, AKAP13, EZR, EGFR, ARIH1, STC1, DYNC1H1, MYH9, DNAJC5, EIF4A1, GLS2, GBE1, SET, MSN, ANXA2, KCNMA1, UACA, RPS3,
PARD3, GAPDH, HERC4, CEMIP, SOD2, LIMCH1, SMYD3, TPM3, FLNA, CTNNA1, SFPQ, PDZD8, DSCAM, SMAD3, LDHA, INTS6, RFFL, ANXA1, ABTB2, ALCAM, JUN, AKT3, NAP1L1, AXL, SPTBN1,
HNRNPA1, APLP2, RPS17, P4HB, ELL2, CSNK1A1, EEF1A1, FNIP1, CTBP2, RTN4, CD44, HSP90B1, FAT1, AGAP1, BNIP3L, SPTAN1, EFNA5, CUL3, SMURF2, PDLIM5, PHLDA1, UBASH3B, ATP2B1, EPAS1, PDIA4

Decreased expression (100):
- AKAP12 (A-kinase anchoring protein 12)
- IGFBP3 (insulin like growth factor binding protein 3)
- FTL (ferritin light chain)
- RPS6 (ribosomal protein S6)
- FTH1 (ferritin heavy chain 1)
- RPLP1 (ribosomal protein lateral stalk subunit P1)
- MT2A (metallothionein 2A)
- RPS19 (ribosomal protein S19)
- SERPINE1 (serpin family E member 1)
- MT1X (metallothionein 1X)
- STAT1 (signal transducer and activator of transcription 1)
- PAPPA (pappalysin 1)
- CYP24A1 (cytochrome P450 family 24 subfamily A member 1)
- RRBP1 (ribosome binding protein 1)
- BASP1 (brain abundant membrane attached signal protein 1)
- AKR1C2 (aldo-keto reductase family 1 member C2)
- RAI14 (retinoic acid induced 14)
- PARP14 (poly(ADP-ribose) polymerase family member 14)
- NDRG1 (N-myc downstream regulated 1)
- RPL35A (ribosomal protein L35a)
- RNF213 (ring finger protein 213)
- EIF1 (eukaryotic translation initiation factor 1)
- OSMR (oncostatin M receptor)
- COXFA4L3 (cytochrome c oxidase associated subunit FA4L3)
- RIN2 (Ras and Rab interactor 2)
- ANXA4 (annexin A4)
- KPNB1 (karyopherin subunit beta 1)
- RIGI (RNA sensor RIG-I)
- HSPA5 (heat shock protein family A (Hsp70) member 5)
- NCOA7 (nuclear receptor coactivator 7)
- SEMA4B (semaphorin 4B)
- RPL32 (ribosomal protein L32)
- NFAT5 (nuclear factor of activated T cells 5)
- SLC25A37 (solute carrier family 25 member 37)
- TMSB4X (thymosin beta 4 X-linked)
- NAMPT (nicotinamide phosphoribosyltransferase)
- SLC38A1 (solute carrier family 38 member 1)
- TPT1 (tumor protein, translationally-controlled 1)
- CD55 (CD55 molecule (Cromer blood group))
- RPL38 (ribosomal protein L38)
- BHLHE40 (basic helix-loop-helix family member e40)
- DENND4C (DENN domain containing 4C)
- NPEPPS (aminopeptidase puromycin sensitive)
- ERO1A (endoplasmic reticulum oxidoreductase 1 alpha)
- CP (ceruloplasmin)
- RPS29 (ribosomal protein S29)
- BMERB1 (bMERB domain containing 1)
- GPRIN3 (GPRIN family member 3)
- HIF1A (hypoxia inducible factor 1 subunit alpha)
- GNAS (GNAS complex locus)
- IFIH1 (interferon induced with helicase C domain 1)
- CSGALNACT1 (chondroitin sulfate N-acetylgalactosaminyltransferase 1)
- PYGL (glycogen phosphorylase L)
- PARP4 (poly(ADP-ribose) polymerase family member 4)
- RSL1D1 (ribosomal L1 domain containing 1)
- EHBP1 (EH domain binding protein 1)
- USP3 (ubiquitin specific peptidase 3)
- WDR45B (WD repeat domain 45B)
- TNS3 (tensin 3)
- ARPC2 (actin related protein 2/3 complex subunit 2)
- RPL19 (ribosomal protein L19)
- RPLP2 (ribosomal protein lateral stalk subunit P2)
- NRP1 (neuropilin 1)
- SERPINB1 (serpin family B member 1)
- SFTPA2 (surfactant protein A2)
- ALDH1A1 (aldehyde dehydrogenase 1 family member A1)
- H1-0 (H1.0 linker histone)
- DHRS3 (dehydrogenase/reductase 3)
- RPL11 (ribosomal protein L11)
- MAP1B (microtubule associated protein 1B)
- IRF2BP2 (interferon regulatory factor 2 binding protein 2)
- GPCPD1 (glycerophosphocholine phosphodiesterase 1)
- IGFBP4 (insulin like growth factor binding protein 4)
- RICTOR (RPTOR independent companion of MTOR complex 2)
- RPL36AL (ribosomal protein L36a like)
- PRAG1 (PEAK1 related, kinase-activating pseudokinase 1)
- KDM3A (lysine demethylase 3A)
- S100A6 (S100 calcium binding protein A6)
- AGFG1 (ArfGAP with FG repeats 1)
- S100A10 (S100 calcium binding protein A10)
- ID1 (inhibitor of DNA binding 1)
- ARF1 (ARF GTPase 1)
- ZMYND8 (zinc finger MYND-type containing 8)
- MKI67 (marker of proliferation Ki-67)
- RNF24 (ring finger protein 24)
- FGD6 (FYVE, RhoGEF and PH domain containing 6)
- HLA-B (major histocompatibility complex, class I, B)
- ACSL4 (acyl-CoA synthetase long chain family member 4)
- CAVIN1 (caveolae associated protein 1)
- LMAN1 (lectin, mannose binding 1)
- PTPRJ (protein tyrosine phosphatase receptor type J)
- UBE2O (ubiquitin conjugating enzyme E2 O)
- IFIT3 (interferon induced protein with tetratricopeptide repeats 3)
- PJA2 (praja ring finger ubiquitin ligase 2)
- DENND5B (DENN domain containing 5B)
- DDX60L (DExD/H-box 60 like)
- MTUS1 (microtubule associated scaffold protein 1)
- EFHD2 (EF-hand domain family member D2)
- GGNBP2 (gametogenetin binding protein 2)
- PNPT1 (polyribonucleotide nucleotidyltransferase 1)

Set: Ropivacaine (hydrochloride monohydrate)_A549
Ropivacaine (hydrochloride monohydrate) perturbation in A549 cell line (Tahoe Therapeutics)
